Organism: Homo sapiens
Source: Harmonizome dataset Tahoe Therapeutics Tahoe 100M Perturbation Atlas
Set type: drug perturbation
Association: gene-drug perturbation associations by differential expression of gene following drug perturbation
Measurement: gene expression by RNA-seq

Increased expression (100):
- CXCL8 (C-X-C motif chemokine ligand 8)
- TXNRD1 (thioredoxin reductase 1)
- NAMPT (nicotinamide phosphoribosyltransferase)
- HSP90AB1 (heat shock protein 90 alpha family class B member 1)
- HSP90AA1 (heat shock protein 90 alpha family class A member 1)
- FTH1 (ferritin heavy chain 1)
- TRIO (trio Rho guanine nucleotide exchange factor)
- SPAG9 (sperm associated antigen 9)
- ASPH (aspartate beta-hydroxylase)
- RTN4 (reticulon 4)
- CDH11 (cadherin 11)
- EEF2 (eukaryotic translation elongation factor 2)
- NPM1 (nucleophosmin 1)
- GDA (guanine deaminase)
- PRRC2C (proline rich coiled-coil 2C)
- CXCL1 (C-X-C motif chemokine ligand 1)
- HNRNPA2B1 (heterogeneous nuclear ribonucleoprotein A2/B1)
- TM4SF1 (transmembrane 4 L six family member 1)
- HSPD1 (heat shock protein family D (Hsp60) member 1)
- NEK7 (NIMA related kinase 7)
- B3GALNT2 (beta-1,3-N-acetylgalactosaminyltransferase 2)
- CENPF (centromere protein F)
- ARID4B (AT-rich interaction domain 4B)
- MYOF (myoferlin)
- GOLGA4 (golgin A4)
- CRIM1 (cysteine rich transmembrane BMP regulator 1)
- LUC7L3 (LUC7 like 3 pre-mRNA splicing factor)
- GRAMD1B (GRAM domain containing 1B)
- HNRNPU (heterogeneous nuclear ribonucleoprotein U)
- EFNA5 (ephrin A5)
- WDR43 (WD repeat domain 43)
- CXCL2 (C-X-C motif chemokine ligand 2)
- CD109 (CD109 molecule)
- OGA (O-GlcNAcase)
- NAP1L1 (nucleosome assembly protein 1 like 1)
- SAMD4A (sterile alpha motif domain containing 4A)
- MKI67 (marker of proliferation Ki-67)
- PTMA (prothymosin alpha)
- ENAH (ENAH actin regulator)
- TNIP1 (TNFAIP3 interacting protein 1)
- DNAJC5 (DnaJ heat shock protein family (Hsp40) member C5)
- PABPC1 (poly(A) binding protein cytoplasmic 1)
- TNPO1 (transportin 1)
- ESYT2 (extended synaptotagmin 2)
- ANKRD28 (ankyrin repeat domain 28)
- TPM3 (tropomyosin 3)
- TAF1D (TATA-box binding protein associated factor, RNA polymerase I subunit D)
- TFPI2 (tissue factor pathway inhibitor 2)
- ZEB2 (zinc finger E-box binding homeobox 2)
- TOP2A (DNA topoisomerase II alpha)
- PPP1R15A (protein phosphatase 1 regulatory subunit 15A)
- SOD2 (superoxide dismutase 2)
- DHX9 (DExH-box helicase 9)
- USP9X (ubiquitin specific peptidase 9 X-linked)
- RPS12 (ribosomal protein S12)
- SET (SET nuclear proto-oncogene)
- NUCKS1 (nuclear casein kinase and cyclin dependent kinase substrate 1)
- RBM25 (RNA binding motif protein 25)
- SFPQ (splicing factor proline and glutamine rich)
- YBX1 (Y-box binding protein 1)
- NFKBIA (NFKB inhibitor alpha)
- FLNB (filamin B)
- SLC20A1 (solute carrier family 20 member 1)
- PTEN (phosphatase and tensin homolog)
- XPO1 (exportin 1)
- KMT2E (lysine methyltransferase 2E (inactive))
- ITGB1 (integrin subunit beta 1)
- HIF1A (hypoxia inducible factor 1 subunit alpha)
- EIF3A (eukaryotic translation initiation factor 3 subunit A)
- TSC22D2 (TSC22 domain family member 2)
- PLCB4 (phospholipase C beta 4)
- TNFAIP3 (TNF alpha induced protein 3)
- HEATR1 (HEAT repeat containing 1)
- NFKB1 (nuclear factor kappa B subunit 1)
- RPL37A (ribosomal protein L37a)
- MYC (MYC proto-oncogene, bHLH transcription factor)
- KTN1 (kinectin 1)
- PSME4 (proteasome activator subunit 4)
- KDM6A (lysine demethylase 6A)
- ATP13A3 (ATPase 13A3)
- NRCAM (neuronal cell adhesion molecule)
- RPS6KA3 (ribosomal protein S6 kinase A3)
- GPRC5A (G protein-coupled receptor class C group 5 member A)
- CTSC (cathepsin C)
- IGF2BP3 (insulin like growth factor 2 mRNA binding protein 3)
- FLNA (filamin A)
- TCERG1 (transcription elongation regulator 1)
- AVL9 (AVL9 cell migration associated)
- PTK2 (protein tyrosine kinase 2)
- RPS6 (ribosomal protein S6)
- PRDX1 (peroxiredoxin 1)
- MSN (moesin)
- PTPN12 (protein tyrosine phosphatase non-receptor type 12)
- AKR1C1 (aldo-keto reductase family 1 member C1)
- GARS1 (glycyl-tRNA synthetase 1)
- ARHGAP29 (Rho GTPase activating protein 29)
- MAP1B (microtubule associated protein 1B)
- ADAM17 (ADAM metallopeptidase domain 17)
- ASPM (assembly factor for spindle microtubules)
- EIF5B (eukaryotic translation initiation factor 5B)

Decreased expression (100):
CD55, PDE4D, FN1, PDE3A, HSP90B1, PITPNC1, DPP10, PDE10A, CDH13, PLCB1, PM20D1, AGAP1, AUTS2, P3H2, GAPDH, PRKN, ADGRD1, MAML3, ADAMTS6, PCBP3, NALF1, PTPRM, PSD3, VCL, SMAD2,
SMOC1, HSPA5, DST, LSAMP, PRELID2, PDLIM5, CHL1, MAP7, PLEKHA5, CTNND2, AGTPBP1, FNDC3A, DENND1A, IMMP2L, INTS6, DOCK5, NCKAP5, RAD51B, EXT1, TPT1, RAB31, CACNA2D3, CUX1, BASP1, DHRSX,
KIAA0825, CADM2, PCDH15, COL5A2, TTC28, AEBP2, SOX6, ESM1, ADARB2, GLRX, ATP2B1, EPHA4, HERC4, TENM3, RABGEF1, HILPDA, XYLT1, PCDH9, FAM107B, PDE7B, ARIH1, SDK1, TMTC2, STC1, WSB1,
SOX4, TENM2, HDAC4, NHS, ZSWIM6, NT5C2, STEAP1B, SVIL, SLC44A1, NTN4, RTN1, PDE1C, OXSR1, RBFOX1, FSTL4, ITPK1, NR4A3, ZBTB20, ERO1A, SSBP2, CITED2, NCOA7, SMYD3, PAPSS2, RANBP17

Gene set: Niclosamide (olamine)_NCI-H460
Niclosamide (olamine) perturbation in NCI-H460 cell line (Tahoe Therapeutics)
